Gene list: SA-424764
Species: Homo sapiens
Database: Harmonizome dataset LINCS L1000 CMAP Chemical Perturbation Consensus Signatures
Set type: small molecule perturbation
Association: gene-small molecule associations by differential expression of gene following small molecule perturbation
Measurement: gene expression by L1000 assay

Increased expression (1):
PARP2
